Genes Up-Regulated In The Liver Of zQ175 KI Mice Vs WT GSE123657
Mus musculus, Enrichr library HDSigDB Mouse 2021

Study: GSE123657
Set type: gene signatures collected for Huntington's disease research
Resource: https://www.hdinhd.org/

Genes (28):
- Abhd1 (abhydrolase domain containing 1)
- Acly (ATP citrate lyase)
- Acsl5 (acyl-CoA synthetase long-chain family member 5)
- Acss2 (acyl-CoA synthetase short-chain family member 2)
- Ahnak (AHNAK nucleoprotein)
- Angptl3 (angiopoietin-like 3)
- Cbln3 (cerebellin 3 precursor protein)
- Ethe1 (ethylmalonic encephalopathy 1)
- Fras1 (Fraser extracellular matrix complex subunit 1)
- Galnt11 (polypeptide N-acetylgalactosaminyltransferase 11)
- Gas7 (growth arrest specific 7)
- Gm2a (GM2 ganglioside activator protein)
- Gpm6a (glycoprotein m6a)
- Hjv (hemojuvelin BMP co-receptor)
- Hoga1 (4-hydroxy-2-oxoglutarate aldolase 1)
- Irag1 (inositol 1,4,5-triphosphate receptor associated 1)
- Mpv17l (Mpv17 transgene, kidney disease mutant-like)
- Nid2 (nidogen 2)
- Plat (plasminogen activator, tissue)
- Prnp (prion protein)
- Prss23 (serine protease 23)
- Pstpip2 (proline-serine-threonine phosphatase-interacting protein 2)
- Rdh11 (retinol dehydrogenase 11)
- Smoc2 (SPARC related modular calcium binding 2)
- Sulf1 (sulfatase 1)
- Ttr (transthyretin)
- Usp6nl (USP6 N-terminal like)
- Zbtb16 (zinc finger and BTB domain containing 16)
